Gene set: Mitoxantrone (dihydrochloride)_SK-MEL-2
Species: Homo sapiens
Database: Harmonizome dataset Tahoe Therapeutics Tahoe 100M Perturbation Atlas
Description: Mitoxantrone (dihydrochloride) perturbation in SK-MEL-2 cell line (Tahoe Therapeutics)
Set type: drug perturbation
Association: gene-drug perturbation associations by differential expression of gene following drug perturbation
Measurement: gene expression by RNA-seq

Increased expression (100):
- FMN1 (formin 1)
- NAV2 (neuron navigator 2)
- IMMP2L (inner mitochondrial membrane peptidase subunit 2)
- IL1RAPL1 (interleukin 1 receptor accessory protein like 1)
- SIPA1L1 (signal induced proliferation associated 1 like 1)
- NEDD4L (NEDD4 like E3 ubiquitin protein ligase)
- HIVEP2 (HIVEP zinc finger 2)
- FRMD5 (FERM domain containing 5)
- GBE1 (1,4-alpha-glucan branching enzyme 1)
- HDAC9 (histone deacetylase 9)
- CDH13 (cadherin 13)
- DST (dystonin)
- FNIP1 (folliculin interacting protein 1)
- RASAL2 (RAS protein activator like 2)
- ATXN1 (ataxin 1)
- PTK2 (protein tyrosine kinase 2)
- RUNX1 (RUNX family transcription factor 1)
- LRMDA (leucine rich melanocyte differentiation associated)
- MDGA2 (MAM domain containing glycosylphosphatidylinositol anchor 2)
- ASAP2 (ArfGAP with SH3 domain, ankyrin repeat and PH domain 2)
- FBXL17 (F-box and leucine rich repeat protein 17)
- BRIP1 (BRCA1 interacting DNA helicase 1)
- LRBA (LPS responsive beige-like anchor protein)
- AKAP13 (A-kinase anchoring protein 13)
- FER (FER tyrosine kinase)
- DOCK5 (dedicator of cytokinesis 5)
- CEP128 (centrosomal protein 128)
- CDK6 (cyclin dependent kinase 6)
- TBC1D5 (TBC1 domain family member 5)
- AKT3 (AKT serine/threonine kinase 3)
- MYH9 (myosin heavy chain 9)
- FNDC3B (fibronectin type III domain containing 3B)
- EFNA5 (ephrin A5)
- ZCCHC7 (zinc finger CCHC-type containing 7)
- COMMD10 (COMM domain containing 10)
- OSBPL10 (oxysterol binding protein like 10)
- RABGAP1L (RAB GTPase activating protein 1 like)
- PPFIBP1 (PPFIB scaffold protein 1)
- AGAP1 (ArfGAP with GTPase domain, ankyrin repeat and PH domain 1)
- EXOC4 (exocyst complex component 4)
- CLIP4 (CAP-Gly domain containing linker protein family member 4)
- ARB2A (ARB2 cotranscriptional regulator A)
- DCBLD2 (discoidin, CUB and LCCL domain containing 2)
- MACF1 (microtubule actin crosslinking factor 1)
- EHBP1 (EH domain binding protein 1)
- ERBIN (erbb2 interacting protein)
- CEMIP2 (cell migration inducing hyaluronidase 2)
- VMP1 (vacuole membrane protein 1)
- ZBTB38 (zinc finger and BTB domain containing 38)
- ITPR2 (inositol 1,4,5-trisphosphate receptor type 2)
- ANKRD28 (ankyrin repeat domain 28)
- NOTCH2 (notch receptor 2)
- OPHN1 (oligophrenin 1)
- GLS2 (glutaminase 2)
- PAX3 (paired box 3)
- ABTB2 (ankyrin repeat and BTB domain containing 2)
- FGGY (FGGY carbohydrate kinase domain containing)
- USP34 (ubiquitin specific peptidase 34)
- ARID1B (AT-rich interaction domain 1B)
- RFX3 (regulatory factor X3)
- CTDSPL (CTD small phosphatase like)
- PRELID2 (PRELI domain containing 2)
- SUMF1 (sulfatase modifying factor 1)
- RAPGEF6 (Rap guanine nucleotide exchange factor 6)
- MSN (moesin)
- FBXW7 (F-box and WD repeat domain containing 7)
- TRIO (trio Rho guanine nucleotide exchange factor)
- DENND1A (DENN domain containing 1A)
- IQCJ-SCHIP1 (IQCJ-SCHIP1 readthrough)
- SND1 (staphylococcal nuclease and tudor domain containing 1)
- TMTC2 (transmembrane O-mannosyltransferase targeting cadherins 2)
- UACA (uveal autoantigen with coiled-coil domains and ankyrin repeats)
- VPS13B (vacuolar protein sorting 13 homolog B)
- CYTH3 (cytohesin 3)
- LINGO2 (leucine rich repeat and Ig domain containing 2)
- FAM219A (family with sequence similarity 219 member A)
- AFDN (afadin, adherens junction formation factor)
- MED13L (mediator complex subunit 13L)
- INTS6 (integrator complex subunit 6)
- TCF12 (transcription factor 12)
- CDK13 (cyclin dependent kinase 13)
- ASAP1 (ArfGAP with SH3 domain, ankyrin repeat and PH domain 1)
- KDM4C (lysine demethylase 4C)
- RAD51B (RAD51 paralog B)
- IGF2BP2 (insulin like growth factor 2 mRNA binding protein 2)
- CDK19 (cyclin dependent kinase 19)
- ATP13A3 (ATPase 13A3)
- SYNE2 (spectrin repeat containing nuclear envelope protein 2)
- TUSC3 (tumor suppressor candidate 3)
- UTY (ubiquitously transcribed tetratricopeptide repeat containing, Y-linked)
- SOX6 (SRY-box transcription factor 6)
- LPP (LIM domain containing preferred translocation partner in lipoma)
- FMNL2 (formin like 2)
- STAU2 (staufen double-stranded RNA binding protein 2)
- HDAC4 (histone deacetylase 4)
- MBNL1 (muscleblind like splicing regulator 1)
- RASA2 (RAS p21 protein activator 2)
- DNAJB6 (DnaJ heat shock protein family (Hsp40) member B6)
- HERC4 (HECT and RLD domain containing E3 ubiquitin protein ligase 4)
- TBC1D8 (TBC1 domain family member 8)

Decreased expression (100):
VIM GAPDH SERPINE2 RPS3 RPS6 PTMA RPL35A TMSB10 RPLP1 MT2A FTL HSP90AA1 RPL23 SERPINA3 TPT1 B2M SQSTM1 PMEL SFTPA2 IFI6 VDAC1 LDHA RPS8 EIF1 RPL34
ENO1 HLA-B RPS12 PKM RPS13 NAP1L1 RPLP2 RACK1 ACTG1 KPNB1 RPL31 RPL36A TPI1 PABPC1 TAX1BP1 RPL38 RPL37A PGK1 RPS14 RPS21 RPS27A RPS4X CCND1 LOC112694756 RPL11
S100A9 WSB1 APOD SPARC ICAM1 RPL32 RPS19 ERO1A RPL12 IFI16 HNRNPU RPS24 PPFIA1 FN1 HSP90B1 ANGPTL4 RPL9 HSP90AB1 PRAME RPS23 CBX3 LSAMP GNAS RPL36 GOLGA4
HSPA5 SEPTIN7 PRRC2C YWHAB WDR45B HSPD1 RPLP0 MARCKS RAB7A RPL30 NUCKS1 NDRG1 CALM1 S100A10 RPL19 LITAF ST13 S100A6 UBC RPS17 RPL37 IFITM3 HLA-A TM4SF1 RPL26
